Organism: Homo sapiens
Source: Harmonizome dataset Tahoe Therapeutics Tahoe 100M Perturbation Atlas
Set type: drug perturbation
Association: gene-drug perturbation associations by differential expression of gene following drug perturbation
Measurement: gene expression by RNA-seq

Increased expression (100):
GDA, PM20D1, MDM2, FN1, COL5A2, PITPNC1, DST, SLC7A2, ZEB2, FMNL2, SLC39A8, DOCK5, CDH13, HERC4, AGTPBP1, MAML3, RAB3B, PTPRM, PDLIM5, KYNU, TFPI, WSB1, STC1, TBXT, COL8A1,
AKAP13, EEF2, AKAP12, HDAC4, NTN4, PHLDB2, DNER, SVIL, HLA-B, KIAA0825, RPL3, SFTPA2, SRGAP1, PAG1, RPS12, MACF1, MMAB, SEPTIN9, CD109, ERGIC1, SRGN, EIF4G3, LGALS3, PDE1A, MGST1,
ZSWIM6, TANC2, NALF1, SMOC1, SRRM2, CHL1, IGF1R, PTPRG, HMGA2, GRAMD1B, RPS17, ABL2, IRS2, FNDC3A, CSNK1A1, GPRIN3, MYH9, IGF2, GABRE, FAM107B, BMP6, ITGA2, BCAR3, NEDD4L, VEGFA,
CLMP, GPHN, NR3C1, CD44, PUM1, TPM3, MAST4, SH3KBP1, GPC5, TPM4, HUWE1, RPS3, KAT6B, SCARA5, ASTN2, CTSL, TMX4, PLK2, ABTB2, MYPN, AOPEP, SYNE2, PPP6R3, GALNT2, PDK4

Decreased expression (100):
GAPDH, ASPH, EFNA5, PDE4D, HSP90B1, MYOF, HSPA5, PSD3, NAMPT, LIMCH1, CXCL8, GBE1, ZC3HAV1, FTL, TFPI2, RPS6, TXNRD1, NRCAM, RPLP1, TMSB10, TM4SF1, HSP90AB1, HSPD1, PDE10A, ATP1B3,
PCBP3, NAP1L1, SEMA3A, RTN4, FNDC3B, NPM1, LSAMP, SLC2A3, TGFBR1, SPAG9, TAF1D, CYP1B1, PRDX1, EIF1, EIF4A1, RPL12, PGK1, PALLD, ZNF292, IGFBP3, ACTG1, OGA, KMT2C, HNRNPA2B1, GOLGA4,
DOCK4, ADAMTS6, NBEAL1, PRKN, GPRC5A, PDE7B, SCD, EPB41L3, NCOA7, PTMA, USP34, HSP90AA1, VCL, MORF4L2, CD55, SLC25A5, NUCKS1, LMAN1, MBD5, SLC2A13, RPL23, TRIO, IER3, RPL19, PRRC2C,
MCTP1, ERO1A, PLCB4, METTL15, RPL35A, PNISR, ARID4B, CENPF, CREB5, RPLP2, PTGR1, PTPRD, DYNC1H1, ELL2, AP3B1, RBMS3, RAI1, PLCB1, CRIM1, PHLDA1, RPL28, BIRC6, MATR3, ATP5F1B, NQO1

Gene set: Triamcinolone_NCI-H460
Triamcinolone perturbation in NCI-H460 cell line (Tahoe Therapeutics)
